CPC012 HCC515 6H-stk674938-10.0
Homo sapiens, Enrichr library LINCS L1000 Chem Pert

Set type: genes differentially expressed after treatment with a drug or compound
Resource: https://clue.io/

Up-regulated or higher (40):
- ACAD8 (acyl-CoA dehydrogenase family member 8)
- AGL (amylo-alpha-1,6-glucosidase and 4-alpha-glucanotransferase)
- ANKRD12 (ankyrin repeat domain 12)
- AQP1 (aquaporin 1 (Colton blood group))
- ARFIP1 (ARF interacting protein 1)
- ARHGAP19 (Rho GTPase activating protein 19)
- ARHGAP22 (Rho GTPase activating protein 22)
- ARID4B (AT-rich interaction domain 4B)
- CALCRL (calcitonin receptor like receptor)
- CD81 (CD81 molecule)
- CDC14B (cell division cycle 14B)
- CDH6 (cadherin 6)
- CGREF1 (cell growth regulator with EF-hand domain 1)
- CLN3 (CLN3 lysosomal/endosomal transmembrane protein, battenin)
- CNMD (chondromodulin)
- CYP2A7P1 (cytochrome P450 family 2 subfamily A member 7 pseudogene 1)
- DICER1 (dicer 1, ribonuclease III)
- DKFZP434A062 (uncharacterized LOC26102)
- DOCK6 (dedicator of cytokinesis 6)
- DPY19L2P2 (DPY19L2 pseudogene 2)
- EDA2R (ectodysplasin A2 receptor)
- ENPP1 (ectonucleotide pyrophosphatase/phosphodiesterase 1)
- EPHA3 (EPH receptor A3)
- HNRNPH2 (heterogeneous nuclear ribonucleoprotein H2)
- HSPH1 (heat shock protein family H (Hsp110) member 1)
- ITGA2B (integrin subunit alpha 2b)
- KANSL1L (KAT8 regulatory NSL complex subunit 1 like)
- LGI1 (leucine rich glioma inactivated 1)
- MLLT11 (MLLT11 transcription factor 7 cofactor)
- NALF2 (NALCN channel auxiliary factor 2)
- PKLR (pyruvate kinase L/R)
- PLXNA1 (plexin A1)
- RFPL2 (ret finger protein like 2)
- RGS5 (regulator of G protein signaling 5)
- RPL18 (ribosomal protein L18)
- SLC3A2 (solute carrier family 3 member 2)
- SPP1 (secreted phosphoprotein 1)
- TANK (TRAF family member associated NFKB activator)
- TIMM9 (translocase of inner mitochondrial membrane 9)
- ZSCAN2 (zinc finger and SCAN domain containing 2)

Down-regulated or lower (28):
AGXT AKAP13 APOOL ATG12 BID BTBD7 CEP68 CLU COL4A3 CUL9 CYP2A7 DKC1 DYNLT3 ENSA ERBB3 KCND3 KRT31 MIA2 MOK NPRL3 PIK3R3 PPP2R5D RRP1B SOS2 TOX
ZNF821 ZNF83 ZNF91
